# Fusidic acid_J82

Organism: Homo sapiens
Source: Harmonizome dataset Tahoe Therapeutics Tahoe 100M Perturbation Atlas
Set type: drug perturbation
Association: gene-drug perturbation associations by differential expression of gene following drug perturbation
Measurement: gene expression by RNA-seq

Fusidic acid perturbation in J82 cell line (Tahoe Therapeutics)

Increased expression (100):
SERPINE1, PLOD2, MT2A, ENO1, ZNF841, MYH9, HNRNPA2B1, DST, HSP90AA1, PODXL, LDHA, HSP90AB1, MT1X, ITGB1, UACA, TPM3, PKM, AKAP12, CD44, PPP1R15A, ASPH, RPS3, CALR, ERBIN, LAMC1,
CENPF, HEG1, SPTBN1, BZW1, ADM, HIVEP2, SRRM2, PALM2AKAP2, PSMD2, NPM1, BCAR3, PPP3CA, PDLIM5, HMGB2, SPTAN1, MPRIP, TPR, HSPA8, PICALM, YWHAE, HNRNPK, SMC1A, EZR, APP, ANGPTL4,
NFE2L1, HUWE1, PTPN1, KLF7, SYNE2, YWHAZ, HNRNPA1, ACTN1, CRIM1, HNRNPU, DCBLD2, MICAL2, SET, SEPTIN9, RPS12, TOP2A, ABL2, CD59, RPS2, BHLHE40, NEDD4L, PPFIBP1, MSN, ATP13A3, KTN1,
LMO7, TXNRD1, POTEF, EFNA5, MCL1, RPL41, MAP4K4, RPL26, SMAD3, TMSB4X, MYO10, STAT1, DDX5, ATAD2, JUN, DYNC1H1, USP9X, LIMA1, ANKRD36, SH3RF1, INTS6, HNRNPUL2, YBX1, ANXA2, EIF3H

Decreased expression (100):
- GAPDH (glyceraldehyde-3-phosphate dehydrogenase)
- HLA-B (major histocompatibility complex, class I, B)
- FN1 (fibronectin 1)
- IGFBP3 (insulin like growth factor binding protein 3)
- NALF1 (NALCN channel auxiliary factor 1)
- ABI3BP (ABI family member 3 binding protein)
- FTL (ferritin light chain)
- DLG1 (discs large MAGUK scaffold protein 1)
- PHACTR1 (phosphatase and actin regulator 1)
- DEK (DEK proto-oncogene)
- GLIS3 (GLIS family zinc finger 3)
- P4HB (prolyl 4-hydroxylase subunit beta)
- SLC12A8 (solute carrier family 12 member 8)
- PTMA (prothymosin alpha)
- PDIA3 (protein disulfide isomerase family A member 3)
- HSP90B1 (heat shock protein 90 beta family member 1)
- ZXDC (ZXD family zinc finger C)
- VIM (vimentin)
- SIPA1L3 (signal induced proliferation associated 1 like 3)
- ACTG1 (actin gamma 1)
- HSPA5 (heat shock protein family A (Hsp70) member 5)
- POSTN (periostin)
- CTSD (cathepsin D)
- UGCG (UDP-glucose ceramide glucosyltransferase)
- CCBE1 (collagen and calcium binding EGF domains 1)
- PLCB4 (phospholipase C beta 4)
- RBMS3 (RNA binding motif single stranded interacting protein 3)
- RPS6 (ribosomal protein S6)
- RHOBTB3 (Rho related BTB domain containing 3)
- NDRG1 (N-myc downstream regulated 1)
- IGFBP5 (insulin like growth factor binding protein 5)
- CCND1 (cyclin D1)
- ARFGEF2 (ARF guanine nucleotide exchange factor 2)
- RPLP2 (ribosomal protein lateral stalk subunit P2)
- S100A10 (S100 calcium binding protein A10)
- ATP5F1B (ATP synthase F1 subunit beta)
- MARCKS (myristoylated alanine rich protein kinase C substrate)
- ARF4 (ARF GTPase 4)
- KRT7 (keratin 7)
- SULF1 (sulfatase 1)
- SEMA5A (semaphorin 5A)
- ADAMTS6 (ADAM metallopeptidase with thrombospondin type 1 motif 6)
- TMSB10 (thymosin beta 10)
- IFITM3 (interferon induced transmembrane protein 3)
- STAU1 (staufen double-stranded RNA binding protein 1)
- B4GALT5 (beta-1,4-galactosyltransferase 5)
- ZCCHC7 (zinc finger CCHC-type containing 7)
- SAMD12 (sterile alpha motif domain containing 12)
- COPB1 (coat protein complex I subunit beta 1)
- ZBTB20 (zinc finger and BTB domain containing 20)
- RPS23 (ribosomal protein S23)
- UBE2V1 (ubiquitin conjugating enzyme E2 V1)
- OSMR (oncostatin M receptor)
- YWHAB (tyrosine 3-monooxygenase/tryptophan 5-monooxygenase activation protein beta)
- MMP12 (matrix metallopeptidase 12)
- DPYD (dihydropyrimidine dehydrogenase)
- MAP1B (microtubule associated protein 1B)
- AHNAK (AHNAK nucleoprotein)
- PTK2 (protein tyrosine kinase 2)
- ZNF804A (zinc finger protein 804A)
- GNB1 (G protein subunit beta 1)
- FOXP1 (forkhead box P1)
- SBF2 (SET binding factor 2)
- RPL28 (ribosomal protein L28)
- LOC112694756 (uncharaterized LOC112694756)
- PABPC1 (poly(A) binding protein cytoplasmic 1)
- BMPR2 (bone morphogenetic protein receptor type 2)
- PFN1 (profilin 1)
- RBM39 (RNA binding motif protein 39)
- ZMYND8 (zinc finger MYND-type containing 8)
- KHDRBS1 (KH RNA binding domain containing, signal transduction associated 1)
- DYNLRB1 (dynein light chain roadblock-type 1)
- CBFA2T2 (CBFA2/RUNX1 partner transcriptional co-repressor 2)
- ZNF609 (zinc finger protein 609)
- MTDH (metadherin)
- ASH1L (ASH1 like histone lysine methyltransferase)
- EXT1 (exostosin glycosyltransferase 1)
- MON2 (MON2 regulator of endosome-to-Golgi trafficking)
- RPL7A (ribosomal protein L7a)
- NAMPT (nicotinamide phosphoribosyltransferase)
- RPL21 (ribosomal protein L21)
- TMEM178B (transmembrane protein 178B)
- IFI6 (interferon alpha inducible protein 6)
- CASK (calcium/calmodulin dependent serine protein kinase)
- PPIB (peptidylprolyl isomerase B)
- PPDPF (pancreatic progenitor cell differentiation and proliferation factor)
- ADNP (activity dependent neuroprotector homeobox)
- LY6E (lymphocyte antigen 6 family member E)
- RPLP1 (ribosomal protein lateral stalk subunit P1)
- IARS1 (isoleucyl-tRNA synthetase 1)
- GNAS (GNAS complex locus)
- HLA-E (major histocompatibility complex, class I, E)
- POLR2A (RNA polymerase II subunit A)
- EGR1 (early growth response 1)
- UGGT2 (UDP-glucose glycoprotein glucosyltransferase 2)
- CCDC80 (coiled-coil domain containing 80)
- N4BP2L2 (NEDD4 binding protein 2 like 2)
- PPFIA1 (PPFI scaffold protein A1)
- TUBB4B (tubulin beta 4B class IVb)
- TRIM56 (tripartite motif containing 56)
